Organism: Homo sapiens
Source: Enrichr library LINCS L1000 Chem Pert
Set type: genes differentially expressed after treatment with a drug or compound
Resource: https://clue.io/

Up-regulated or higher (34):
- ABHD2 (abhydrolase domain containing 2, acylglycerol lipase)
- ADAM20 (ADAM metallopeptidase domain 20)
- ADCK2 (aarF domain containing kinase 2)
- ANKRD12 (ankyrin repeat domain 12)
- APRT (adenine phosphoribosyltransferase)
- ATAD2 (ATPase family AAA domain containing 2)
- ATF7IP (activating transcription factor 7 interacting protein)
- AVEN (apoptosis and caspase activation inhibitor)
- C6orf62 (chromosome 6 open reading frame 62)
- CD81 (CD81 molecule)
- CDC14A (cell division cycle 14A)
- CLN3 (CLN3 lysosomal/endosomal transmembrane protein, battenin)
- CNOT8 (CCR4-NOT transcription complex subunit 8)
- CRB1 (crumbs cell polarity complex component 1)
- CYP1A2 (cytochrome P450 family 1 subfamily A member 2)
- DNAJC6 (DnaJ heat shock protein family (Hsp40) member C6)
- DPM3 (dolichyl-phosphate mannosyltransferase subunit 3, regulatory)
- EBP (EBP cholestenol delta-isomerase)
- EHD2 (EH domain containing 2)
- EP300 (EP300 lysine acetyltransferase)
- EPS15 (epidermal growth factor receptor pathway substrate 15)
- FAM182B (family with sequence similarity 182 member B)
- GFPT1 (glutamine--fructose-6-phosphate transaminase 1)
- GINS2 (GINS complex subunit 2)
- HBS1L (HBS1 like translational GTPase)
- IGHM (immunoglobulin heavy constant mu)
- ITSN2 (intersectin 2)
- NALF2 (NALCN channel auxiliary factor 2)
- NPM3 (nucleophosmin/nucleoplasmin 3)
- PTGDR (prostaglandin D2 receptor)
- PTK2B (protein tyrosine kinase 2 beta)
- RFPL2 (ret finger protein like 2)
- SIKE1 (suppressor of IKBKE 1)
- XIST (X inactive specific transcript)

Down-regulated or lower (40):
SESN1 GRM2 CHMP6 CHMP1B ATN1 CARMIL1 COIL PPP1CA TCERG1 WASHC3 DDIT4 AGFG1 CA4 BHLHE40 APOC1 CDC40 ALG12 SH3BP5 DUSP26 SMNDC1 DPP6 FAM149A AMACR ASMT NOS3
CEP83 HS3ST1 PPP2R5D HDAC6 FAM149B1 CDC42EP4 FBXO5 ALX3 EHMT1 NIPSNAP1 ABHD2 LINC01565 TIMM9 ABCA6 COMMD8

Set: CPC013 HT29 6H-BRD-K05104363-10.0
